# BRD-A09472452_flecainide_PC3_6.0_h_10.0_um

Organism: Homo sapiens
Source: Harmonizome dataset LINCS L1000 CMAP Signatures of Differentially Expressed Genes for Small Molecules
Set type: small molecule perturbation
Association: gene-small molecule associations by differential expression of gene following small molecule perturbation
Measurement: gene expression by L1000 assay

Increased expression (32):
- 1060P11.3
- ALOX5 (arachidonate 5-lipoxygenase)
- BNIP3 (BCL2 interacting protein 3)
- CFD (complement factor D)
- CP (ceruloplasmin)
- CXADR (CXADR cell adhesion molecule)
- DDIT4 (DNA damage inducible transcript 4)
- ENO2 (enolase 2)
- ETV5 (ETS variant transcription factor 5)
- FGFR1 (fibroblast growth factor receptor 1)
- FHL2 (four and a half LIM domains 2)
- FOLR1 (folate receptor alpha)
- GLRX (glutaredoxin)
- GPM6B (glycoprotein M6B)
- HEY1 (hes related family bHLH transcription factor with YRPW motif 1)
- HMOX1 (heme oxygenase 1)
- KDM3A (lysine demethylase 3A)
- LMO2 (LIM domain only 2)
- MMP7 (matrix metallopeptidase 7)
- MSX1 (msh homeobox 1)
- MT1F (metallothionein 1F)
- MT1M (metallothionein 1M)
- NQO1 (NAD(P)H quinone dehydrogenase 1)
- P4HA1 (prolyl 4-hydroxylase subunit alpha 1)
- PIK3R1 (phosphoinositide-3-kinase regulatory subunit 1)
- PLIN2 (perilipin 2)
- SLC1A1 (solute carrier family 1 member 1)
- SOX4 (SRY-box transcription factor 4)
- TFPI (tissue factor pathway inhibitor)
- TGFBI (transforming growth factor beta induced)
- TNC (tenascin C)
- UGDH (UDP-glucose 6-dehydrogenase)

Decreased expression (20):
IGHD CCL4 CD52 IL1B CDKN1A LIPA G0S2 RGS2 CXCL10 GBP1 MMP12 SULF1 AMIGO2 CYP27B1 IGHM RGS1 FLRT3 PTGS2 RFTN1 CXCL9
